Organism: Homo sapiens
Source: Enrichr library Disease Perturbations from GEO
Set type: genes differentially expressed in disease samples or models against controls
Resource: http://www.ncbi.nlm.nih.gov/geo/

Up-regulated or higher (329):
ACOX2, ADAMDEC1, ADGRF1, AGL, AGR3, AIF1, AK3, AMPD1, AMPD3, ANGPT2, ANGPTL1, ANGPTL5, ANKRD13C, ANKRD20A12P, ANO1, ANXA3, AP3S1, APOB, APOBEC3A, APOC1, APOE, AQP12A, ARL6IP5, ARL6IP6, ASCL2,
ATOH1, ATP6V1C2, AXDND1, BHLHE41, BLNK, BLVRA, BMP3, C11orf96, C1QB, C3AR1, C4orf33, C9orf43, C9orf50, CA1, CA2, CALB2, CALHM6, CAVIN2, CCDC171, CCDC88B, CCL11, CCL13, CCL25, CCL8, CCN3,
CCR10, CDK13, CES1, CFAP144P1, CFD, CFH, CFHR3, CFL2, CHGB, CIB4, CLEC2B, CLIC4, CLIP4, CPE, CRIP1, CSTA, CTAGE10P, CTSG, CTSV, CUL5, CXCL12, CXCL14, CXCR4, CYAT1, CYBRD1,
CYP4V2, CYRIA, CYSLTR1, CYYR1, DERL3, DES, DHRS7C, DIO3OS, DKK1, DLGAP1-AS2, DNAJC13, DNASE1L3, DOK7, DUSP26, E2F7, EAPP, EDEM3, EDN2, EFCC1, EIF2AK2, ELAPOR2, ELOA3P, ENTREP2, EP400, EXOC3L4,
FAM111B, FAM169A, FAM229B, FAM3B, FBP1, FCRL5, FDCSP, FERD3L, FGF22, FGF9, FGFR2, FLI1, FLVCR1-DT, FMOD, GALC, GAS5, GASK1B, GATM, GBP4, GCG, GIMAP1, GJA8, GLCCI1, GLI1, GLRA1,
GNG11, GOLGA6L1, GPR137B, GPR183, GPR78, GPR88, GPT2, GRAPL, GRHL2, GRK5, GSTT2, GUCA2A, GUCA2B, H1-5, H1-6, H4C4, HAGLROS, HAPLN1, HAUS3, HBB, HOXA11-AS, HOXA13, HOXA9, HPRT1, HSPA13,
ICAM2, IFIT1, IFNA10, IGFBP5, IGFBP7, IGHA1, IGHA2, IGHV3-48, IGKC, IGKV1-5, IGKV1D-13, IGKV3-20, IGLV1-44, IL20RA, IL7, INKA1, INPP5D, IRF3, ITGB2, ITM2B, JCHAIN, KANSL1-AS1, KCNMB4, KLF10, KLK12,
LHFPL3, LINC00421, LINC01588, LIPA, LMO2, LOC100233156, LOC100422737, LOC102546299, LOC389332, LOC644450, LRRC40, LST1, LTB, LYPLAL1, LYST, MAP3K20, MAP9, MCOLN2, MDH1B, MFAP4, MIR4435-2HG, MIS18BP1, MN1, MS4A4A, MTSS1,
MYRF-AS1, NCEH1, NR1H3, NR2E3, NR2F1, NUDT12, NUDT9, NXPE1, OLFM1, OR2C1, P2RY8, PAG1, PARP4, PCDH20, PDE8B, PDGFRA, PER2, PIP4K2C, PLCB4, PLXDC2, PNLIPRP2, POU2AF1, POU4F3, PPIP5K2, PPP3CC,
PRCP, PRDX6, PRNP, PROCR, PROM1, PROS1, PTGDS, PTPRN2, PZP, RAPGEF6, RASD1, RBM25, RBP7, RCAN2, RDH14, RGL1, RGMB, RGS1, RGS19, RGS9, RHAG, RNF112, RNF130, RNF141, RNF152,
RPS12, RPS4Y1, RRN3P1, RSPO2, SACK1B, SAFB, SAMD12, SAXO1, SCG2, SCGB2A1, SCIN, SCPEP1, SCYL3, SELENOM, SELENOP, SEMA5A, SERTM1, SGK2, SHOX, SIRAL2, SLA2, SLC17A8, SLC31A2, SLC45A3, SLC60A1,
SLC66A3, SLC9A9, SLIT3, SLITRK6, SNORA62, SNRPE, SNX33, SPARCL1, SPINK2, SPMIP6, SPON2, SPP1, SPRY1, SSPN, SST, STXBP3, SULT1B1, SUMO1P1, SYT8, TBX15, TCEA2, TFAM, TK2, TM9SF3, TMEM125,
TMEM150C, TMEM154, TMEM232, TMEM37, TMEM61, TNFRSF17, TPSB2, TSGA10, TSHZ3, TTLL3, TTR, TYRP1, UBE2Q2P16, UBL3, UFL1, UGT2A3, VSIG4, WASHC1, WASL, WDR43, WDR72, ZBTB38, ZC3H7B, ZNF319, ZNF345,
ZNF350-AS1, ZNF480, ZNF503-AS1, ZNF510

Down-regulated or lower (271):
ABHD17B, ADAMTS6, ADD2, AGPAT4-IT1, AHRR, AKR1C1, AKR1C3, ARHGAP36, ARL16, AS3MT, ATP5F1A, BAIAP2L1, BLACAT1, BPIFB4, BRCA2, C22orf23, C2orf15, C6orf120, CACNB4, CALCR, CARD17P, CASP1, CASP10, CCDC87, CCL20,
CCL23, CFI, CHI3L2, CLDN23, COCH, CRCT1, CTAGE11P, CTAGE15, CTAGE3P, CTAGE4, CXCL1, CXCL3, CYB5B, DCDC1, DCDC2, DNAJA1, DNAJB4, DNM3OS, DOCK7, DUSP5, DZIP1L, EIF4A1, ELMOD1, ENC1, ENO1,
EPHA2, EPHA6, ERAP2, ERBB4, ERI1, EZR, FAM43B, FBXO32, FHL2, FOS, FSTL5, GADD45A, GAS6, GBP1, GFAP, GPATCH1, GPR37, GRM7, GSDMB, H1-2, H3-3B, H3C14, H3C3, HAS3, HAUS5,
HCFC1, HERC3, HERC4, HINT3, HKDC1, HLA-H, HMGCS2, HOXC9, HRH1, HS3ST5, HSD3B1, IFNAR2, IGF2BP1, IGF2R, INPP1, IRAK1BP1, JMJD1C, JUN, KCTD20, KIF14, KLF6, KLF8, KLHL27, KLRC2, KLRC3,
KLRK1, LCE2A, LDLR, LDLRAD1, LGALS2, LIG4, LIN28A, LINC01015, LOC100126784, LOC100128398, LOC100129312, LOC100131541, LOC100132006, LOC100419583, LOC100506548, LOC100996342, LOC101927446, LOC101929147, LOC114224, LOC389906, LPAR2, LRRC8A, LRRN1, LYPD5, LYPD8,
MAB21L2, MACF1, MAGI3, MAN2A1, MAP3K13, MARCHF4, MAT2A, METAP1, MGAT5B, MGC70870, MICOS10P1, MISFA, MISO1, MIX23, MLYCD, MMAA, MMP12, MT1A, MT1B, MT1G, MT1H, MT1X, MT2A, MUC1, NBEAL1,
NECAB1, NEURL3, NLRP2, NOS2, NR1D2, NT5C2, NUCLEOLIN, NUDT19, NUP42, OASL, OCLN, OLFM4, OR1G1, OR2A9P, OTUD6B, P3H2, PAK1, PARP11, PCSK9, PDE9A, PDP2, PDZK1, PHC3, PHTF1, PI4K2B,
PITPNB, PLAAT1, PLAUR, PLCB3, PNMA2, PNPLA3, PODXL2, POMC, PPIA, PRMT3, PRXL2C, PTCD2, PTGR2, RAB9BP1, RARRES1, RASSF9, REC8, REG1A, RHOBTB3, RIGI, RILPL1, RNF150, RNF213, ROBO3, S100A7A,
SAMD10, SBF1, SBNO2, SDR42E1, SEC16B, SFN, SIX4, SLC13A3, SLC25A21-AS1, SLC25A37, SLC25A41, SLC25A43, SLC26A6, SLC37A2, SLC39A7, SLC51A, SLC7A11, SLX1A, SMG1P5, SMLR1, SNAI1, SOD1, SOX5, SPINK1, STARD8,
STAT1, SUMO1, SUMO1P3, SUPT3H, SUV39H2, SVIL2P, SYNJ2BP, TAS2R1, TBL3, TDRD12, TFRC, TGFA, THOC1, TMEM147-AS1, TMEM81, TMPRSS2, TNFRSF10A, TNFRSF12A, TNPO3, TOP1, TPMT, TRIM15, TRIM41, TTI2, TTTY15,
TXNRD3, UBB, UBC, UNG, UPP1, VCX, WDFY3, WHR1, XCL1, XIST, YWHAZ, ZBTB49, ZIC2, ZNF248, ZNF484, ZNF528, ZNF556, ZNF559, ZNF623, ZNF683, ZYG11A

Gene list: ulcerative colitis DOID-8577 human GSE11223 sample 590
Study: GSE11223
